A549 PF-573228 10UM 24H
Homo sapiens, Enrichr library Sciplex Drug Perturbation Signatures 2025

Set type: genes differentially expressed after treatment with a drug or compound
Resource: https://jaspar.elixir.no/

Up-regulated or higher (499):
BCL2L1, PAPPA, CDK12, TXNRD1, UBAP2L, AKR1C1, SERPINE1, LMCD1, ZNF586, FAAP20, NCKAP1, IGBP1, PTGES2, RCC1, TMPO, TMCC1, GSPT1, IDE, KRT7, PDZD8, UBTD2, DPP9, SLC25A43, WDR59, ATAD1,
ZMYND8, WAPL, REV3L, ABTB2, PIN4, ZNF207, ZBTB20, ALDH1A1, SHARPIN, SINHCAF, ITGB1, TBL1XR1, TCP11L1, PAWR, EHD1, ZBTB38, MDM2, RNF43, ATL2, KLHL15, MBNL1, YIPF5, SMG5, ABTB3, BCL9L,
GTF3C1, ASB7, PRSS23, NIPSNAP2, ARHGAP1, BRWD3, CAMSAP2, TBC1D5, LASP1, MPZ, ARMH1, PYM1, SPATA17, DCDC1, RNPEP, SMURF1, PROC, GMCL1, URGCP, IGSF1, AQR, CEMIP, HNRNPC, PUM1, ANXA2,
PROCR, NRCAM, ASXL2, NIBAN2, CEMIP2, SPESP1, CTNNB1, SGMS1, SEMA3C, TPX2, EXOC6B, AGAP1, BCL2L13, ULK4, MYOF, EBF1, SETD7, GCNT2, FAM193A, PPP1R12A, PCM1, PTRH2, UBR2, RND1, AGPAT4,
ANXA1, LMO7, RBM4, ZMAT4, PILRA, GNAI1, MAML3, SIK3, STAT1, APOO, CRY1, MAP7, FNBP1L, ALPK2, PTPN1, DHRS3, VEZT, ACTR6, MAPKAP1, EFNA5, SWAP70, PDXK, NLK, PIK3C3, UBQLN1,
MPG, GXYLT1, MUC13, GSK3B, EMC7, RAB10, EPB41L4A, SRGAP1, TP53I3, SREBF1, RARS1, RNF130, USP4, UBXN4, IMMP2L, PFKFB3, LARP4, SMARCC1, TUBD1, EIPR1, S100A10, PHF20, TMEM106B, ATP1B3, ASTN2,
RPL37A, SMAD6, CELSR1, AP4E1, ALS2, EMC3, PUM2, ITGB5, CASK, USP3, RAD23B, BASP1, PPA1, ACTN4, CEP128, FLOT1, WDR45, ACACB, ANKRD26, BCAR3, PLEKHA8, XPC, CMIP, ARHGAP12, USP49,
AREG, SNRPD2, CHORDC1, PLS3, PHF14, TEAD1, UBALD1, ETFA, WWC1, AKAP10, COL4A4, RHBDD1, PPP1R10, CWC27, MYO1E, STIL, TNFAIP8, KSR1, UNC13D, CENPF, RNF216, HPGD, CELF1, PGM2L1, RTN3,
TAF1, THADA, GABRB3, ROCK2, SVIL, RNF214, TTC7A, MOB1A, ABL1, RNASE3, ITM2C, MICU1, GPHN, SLC44A1, SMAD3, SPATS2L, EIF3B, CPNE1, AP2A1, TMOD3, NFIA, AGPS, NRP2, EPRS1, ATP6V0E1,
EDN1, CSE1L, ARHGDIA, TP53BP1, AFF1, FLNA, MVP, PRAG1, ILRUN, LRBA, PCDH9, SNF8, CPEB2, CLHC1, NUP107, FAT1, DPP8, EPHX1, NR3C1, TRAPPC9, MAML2, PCSK7, EIF3M, SERBP1, MRTFA,
NUDT19, UBE2E1, AKAP13, SLC35F5, AAGAB, THOC2, APLP2, ZNF335, MPRIP, RHOBTB3, KDM3A, SRRM2, ACACA, FUBP1, FAM120C, EXOC4, ATXN7L1, MTCH2, BLTP2, RNF121, PAFAH1B1, GULP1, JAK1, NARS2, BZW2,
JAG1, NUP160, HECW1, BICRAL, ARHGAP24, TASP1, RSF1, ZNF148, DNAJC7, ARSL, KLF7, USP48, MTIF2, PPCDC, PDE7A, PNPT1, UGP2, SIL1, LGR4, NBAS, ECD, ANTXR1, BUB1B, SUMO1, TGFBI,
WWP1, FBXO42, WDR81, CCDC12, ACYP2, KRT18, DDB2, CSNK2A2, UTP14A, TNFRSF10B, PRKCE, KANSL2, TIMM23, AOPEP, FRMD5, SRGAP2, SPATA7, EREG, ZSWIM6, TNS3, VWA8, NRP1, FBXO22, FNDC3B, CAPRIN1,
DIAPH2, PPP3CB, DEAF1, KIF3C, MGST1, KANTR, ZFHX3, HDHD3, MSN, ANXA4, STX8, PTPN21, INAVA, TRERF1, CAPN2, DUSP5, AKR1C3, FANCL, CYP24A1, PBRM1, ATP6V0A1, GPR137, RFX7, CYRIB, CTSC,
STAU2, ARIH1, BMPR2, PCED1B, PRNP, VAC14, MAP4, HDAC4, H2BC5, ENO1, LRRC41, OXNAD1, DOCK3, DYNC1H1, KDM2A, SREK1, RNF10, CLSPN, TXN2, GCLM, MAP3K8, HSDL2, TJP1, UBN1, VPS72,
TM4SF20, TTC21B, SMYD3, ZFP36L1, RNF38, PACSIN2, OSBPL10, PALS2, CABIN1, RSPO3, COL5A2, ZNF251, GNB1, NF1, TGFBR2, HSP90AA1, PCSK5, SPTBN1, BAZ1B, GCLC, FCHSD2, BAZ2B, TNFRSF10D, LRRC23, LDAH,
RPL12, ARHGAP18, PLOD2, CALM1, PDE4D, RPS2, SPINT2, CRTC1, GRAMD1A, TYW1, AP1S3, H2BC6, RPS8, ZNF592, SMG7, PSD3, MEGF9, DHCR24, LAMC1, GLIS3, PLCH1, SLMAP, AADAC, PIK3C2A, NUP155,
TMEM156, SLC25A12, TM2D1, ZNF480, AKR1C2, RERE, IL15, ZMYM5, TAF3, CYP4F3, RPL19, AGMO, TAF1D, KLHL5, CPNE4, GOLIM4, ABHD12, PTEN, CPLANE1, TBCE, PCBP2, TK1, TMEM164, RNF168, PTPRJ,
AMBRA1, ITGAV, INTS4, TMEM131, DCBLD2, GTF2IRD1, HNRNPA2B1, UGDH, CDK6, ZDHHC20, SLC7A11, CCDC34, MBD5, POLR2A, MORF4L1, TMBIM6, RPS11, CACUL1, GNA13, ADAM9, LRIF1, ALDH3A1, KDSR, MEIS2, UBL4A,
TUFM, SF3A3, HNF1A, MTX2, TERF2, LHFPL2, RTN4, PPP2R5E, FLNB, CADM1, TOGARAM1, PLCXD2, AAK1, ARID4B, ESCO1, SP3, RPS6KA5, MYO5A, SMIM29, IGF1R, UBE2D3, ZNF526, RBMS1, MTCL1

Down-regulated or lower (500):
AARS1, ABCC1, ABCC2, ABCC3, ACBD3, ACTG1, ADAM10, ADAM17, ADCY9, ADGRA3, ADNP, AGR2, AGTPBP1, AHI1, AKAP12, AKR1B1, ANK3, ANKH, ANKRD17, ANKRD27, ANP32A, ANP32B, AP2A2, AP2B1, AP3D1,
APP, ARFGEF1, ARHGAP26, ARHGAP44, ARHGEF28, ARL15, ASPH, ATAD2, ATAD2B, ATAD5, ATE1, ATP9B, ATXN1, AVPI1, BAIAP2L1, BCAS1, BCAS3, BFAR, BICC1, BICD1, BIRC6, BPTF, BRAF, BRWD1, BSG,
C1QBP, C5, CA12, CACNA1D, CACNA2D1, CADM2, CALR, CALU, CAMK1D, CAPZB, CARS1, CASP8AP2, CATSPERB, CBX1, CCDC57, CCT3, CD24, CD55, CDC27, CDC42BPB, CDC50A, CDR2, CEACAM19, CEBPZ, CENPB,
CENPP, CEP350, CEP95, CERS6, CHD4, CKAP4, CKAP5, CLU, CNKSR3, CNTN1, CNTNAP3, CNTNAP3B, COG5, COMMD1, COP1, COPB1, COX5A, COX8A, CP, CPLX2, CRK, CSGALNACT1, CST3, CTSA, CTSD,
CUL1, CUX1, CYB5B, CYBA, CYFIP1, DAPK1, DDX10, DDX46, DDX5, DFFA, DIAPH1, DIPK1A, DKK1, DLGAP4, DNAJC16, DNAJC5, DNM1, DNM1L, DOCK10, DOCK9, DRC8, DSTN, DUSP16, DYM, ECH1,
ECI1, EGLN1, EHBP1, EHMT1, EIF1, EIF2AK2, EIF3K, EIF4G1, ELK4, ELMO1, EML4, EPS15, ERC1, ERC2, EXOC5, EYA4, EZR, FAF1, FAM107B, FAM13A, FAM161A, FARS2, FBXO17, FEZ2, FGA,
FGB, FGFR1, FGG, FHIT, FMNL2, FN1, FOSL1, FRS2, FTL, FTO, G3BP1, GAPDH, GART, GATAD2A, GATAD2B, GFPT1, GIGYF2, GK5, GLG1, GNE, GOLGA4, GPCPD1, GPR135, GPRC5A, GPX2,
GRIN2D, GSE1, HCFC1, HDAC7, HELLS, HGD, HIBCH, HIP1, HIPK3, HOMER2, HP1BP3, HSD17B11, HSP90AB1, HSP90B1, HSPA5, HSPD1, IARS1, IBTK, IER3, IGFBP3, IGFBP4, IL6ST, INF2, INPP4B, IQGAP1,
ITGA3, JMJD1C, KANK1, KANSL1, KAT6B, KCNT2, KDELR1, KIAA1549, KIF13A, KIF13B, KIF1B, KIF21A, KIF5B, KIFC3, KLF13, KMT2C, KNTC1, KPNA3, KPNB1, KRT81, KTN1, LAMB1, LATS1, LBR, LCORL,
LGALS3BP, LIMCH1, LIMD1, LITAF, LOC112694756, LPAR1, LPGAT1, LPP, LRCH3, LRMDA, LRP10, LRP1B, LRPPRC, LSM14A, LYN, MAGI2, MAP2K5, MAP3K20, MCM4, MCM9, MCU, MED13L, METTL16, MIA2, MINK1,
MISP, MLEC, MLLT6, MLPH, MPHOSPH9, MRPL13, MSI2, MTDH, MUC5AC, MUC5B, MUSK, MYADM, MYO1D, NAA50, NAE1, NAP1L1, NAV3, NBEAL1, NCOA1, NCOA3, NCOR1, NDUFAF2, NEDD9, NEK9, NELFB,
NFATC2IP, NFE2L2, NINL, NME4, NNMT, NOSTRIN, NOTCH3, NOVA1, NPAS2, NQO1, NR2C1, NRBP1, NRDC, NRG1, NSMCE2, NTN4, NUCKS1, NUMB, OLFM2, P3H4, P4HB, PAQR5, PARD3, PATJ, PCDHB16,
PDE3A, PDS5A, PEDS1, PER2, PERP, PHACTR2, PHC3, PHF21A, PHKB, PHLPP1, PIAS1, PICALM, PIP5K1A, PITPNA, PKM, PLCB1, PLEC, PLEKHH2, PM20D1, POLK, POLR2E, POTEF, POU2F1, PPIB, PPP1R12B,
PREPL, PRKCA, PRKDC, PROSER3, PRRC2C, PRXL2A, PSMC6, PSMD1, PSME3IP1, PTBP3, PTDSS1, PTGES3, PTGR1, PTMA, PTPN12, PTPRG, PTTG1IP, PYGB, R3HDM2, RAB11FIP3, RACK1, RAD51B, RAP1B, RAPH1, RBFOX2,
RBFOX3, RBM33, RBM47, RBPMS, RECQL, REEP3, REV1, RGS17, RHOA, RHPN2, RICTOR, RNF145, RNF213, ROBO1, RORA, RPH3AL, RPL13A, RPL15, RPL18, RPL23, RPL27A, RPL29, RPL3, RPL38, RPLP1,
RPN1, RPS18, RPS21, RPS24, RPS27A, RPS3, RPS6, RPS7, RPSA, RRBP1, RRM2, RSL24D1, S100A4, SAMD8, SBNO1, SCAF1, SCAPER, SCD, SEPTIN9, SETBP1, SETD2, SF3B1, SFTPA2, SFXN5, SH3D19,
SH3KBP1, SH3PXD2A, SHANK2, SIPA1L3, SLC20A2, SLC23A1, SLC25A13, SLC2A13, SLC35D2, SLC35F3, SLC38A1, SLC38A10, SLCO3A1, SLTM, SMAD2, SMARCC2, SMC5, SMCHD1, SMOC1, SMOX, SND1, SNRNP200, SNRPB, SNTB1, SON,
SPAG9, SPC25, SPPL3, SQSTM1, SREBF2, SRSF10, SSH1, SSR1, ST3GAL3, ST6GAL2, SUGP2, SUMF1, SYNE2, SYNRG, TACC2, TADA2A, TAOK1, TARS1, TCF12, TFDP2, TGOLN2, THRB, THSD4, TLN1, TLN2,
TMEM41B, TNFSF15, TNPO1, TNRC6A, TNRC6B, TOB1, TOPBP1, TPCN1, TRAP1, TRAPPC10, TRIP12, TSPAN4, TTC28, TTC39B, TUBA1B, UBAP2, UBC, UBE2I, UBE2K, UBTF, ULK2, UNC13A, UNK, USP34, UTP18,
VASP, VCL, VCP, VMP1, WAC, WASHC4, WDFY3, WDR43, WDR44, WWC2, WWOX, XIAP, XPO6, YWHAQ, ZBTB4, ZCCHC7, ZDHHC9, ZMIZ1, ZMYM4, ZNF281, ZNF367, ZNF566, ZNF609, ZNF652, ZNRF3
